Organism: Rattus norvegicus
Source: Enrichr library TG GATES 2020
Set type: genes differentially expressed in rat or human cells and tissues after a compound
Resource: https://toxico.nibiohn.go.jp/english/

Genes (145):
2610008E11Rikl, Abcc3, Abcg8, Abtb3, Acat2, Acyp2, Adgrv1, Adora2b, Adss1, Afp, Akr7a3, Aldh1a1, Alkbh2, Anxa7, Apobec1, App, Por, Arpp19, Bkgd, Ca2, Ca3, Ccna2, Ccnd1, Ccnd2, Cd300a,
Cd5l, Cdc50b, Cdca3, Cers6, Cndp2, Creg1, Cxcl9, Cyp1a1, Cyp26a1, Cyp2d4, Cyp3a23-3a1, Cyp4a3, Cyp4a8, Cyp51, Cyth1, Dab1, Eif4ebp3, Epcam, Ephx1, Evc, Fbxo27, Fmo1, Gadd45b, Gnmt, Gpm6a,
Gsr, Gsta3, Gsta4, Gstm3, Gstm4, Hdhd3, Hyal3, Hyls1, Idi1, Igf2bp3, Igll2, Il33, Irx1, Jchain, Lgsn, LOC100911506, LOC102546766, LOC102554026, LOC134484068, Lox, Lpl, Mafg, Mamdc2, Manba, Mcm6,
Me1, Mgst2, Mknk2, Mlec, Mmgt1, Mnd1, Mocos, Msra, Mtmr7, Mup4l1, Ncapd2, Nek1, Nox4, Oaf, Obp3, Olr59, P2ry2, Papss2, Pdgfrb, Pitpnc1, Plin3, Ppp2r1b, Prkcb, Prrc1, Ptprm,
R3hdm2, Raph1, Rhbdf2, Rhpn2, Rprm, RT1-T24-4, Sbspon, Scd, Serpina5, Sgpl1, Sik2, Slc13a3, Slc13a4, Slc22a8, Slc25a15, Slc25a25, Ca1, Slc6a6, Slco1a4, Slco1a6, Sparcl1, Sri, St6galnac4, Stac3, Stbd1,
Tcf19, Thbd, Tifa, Tmem50b, Tmem9, Tom1l2, Trim2, Tsx, Ugcg, Ugt2a1, Ugt2b1, Ugt2b34, Ugt2b34l1, Vav2, Vegfb, Vps33a, Xiap, Zbtb20, Zdhhc2, Zdhhc23

Gene set: 7d PB
